Up-regulated Proteins In Cerebrospinal Fluid Of 8 Wk R6/2 Mice PXD004973
Mus musculus, Enrichr library HDSigDB Mouse 2021

Set type: gene signatures collected for Huntington's disease research
Resource: https://www.hdinhd.org/

Genes (326):
Apoh, Eif3f, Hacd3, Clec3b, Ifnar2, C9, Gng12, Ipo7, Myh6, Galk1, Ctsz, Eif3c, Pcyox1, Serpinc1, Psmb2, Plpbp, Rbmxl1, Pak2, Col3a1, Cfb, Tspan7, Apmap, Lamtor5, Rbp4, Mybpc2,
Anp32b, Aspn, Srsf12, Dhrs1, Nt5dc3, Ckap4, Ppp2r5d, Vps28, Timp2, Ndufv3, Crip1, Hsbp1, Ppdpf, Fabp4, Ctnna1, Itih4, Fbln5, Irf2bpl, Parvb, Lsamp, Gpc1, Lrp1, Fam3c, Chchd3, C4b,
Pin1rt1, Pycard, Igkc, Plec, Lactb, Ttyh1, Fdxr, Lsm14b, Nfs1, Nampt, Tagln2, Tomm40, Aebp1, Lypla2, Opcml, Orm1, Timm50, Dnaja2, Serpinf1, Ahsg, Armc1, Apom, Igfbp3, Pgm2, Sf3b5,
Nup210, Dmtn, Csf1r, Ogn, Sugt1, Dhrs4, Rnase4, Rps17, Sparc, Selenop, Fmod, C2, Col1a1, Upf1, Hebp1, Serpini1, Gpld1, Thy1, Appl1, Pmm2, Fam162a, Inpp4b, Plg, Cd5l, Eps8l2,
Psma4, Prrt3, Pcolce, Ruvbl2, Cpb2, Crip2, Itih5, Rabggta, Man2b1, Afm, Itih1, Slc28a2b, Sez6l, Igfbp5, Uqcc3, Lifr, Itpa, Fn1, Lum, Lama4, Pitrm1, Lap3, Mrrf, Hddc3, Nptx1,
B4gat1, Reln, Suclg2, Rhoc, Pon1, Hsdl1, Cpn1, Sncg, Colec12, Bub3, Atl1, Apoc3, Thumpd1, Myh7, Enpp5, Nif3l1, A1bg, Cmas, Hephl1, Efemp1, Ly6h, Hrg, Rbm17, Qsox1, Ctss,
Psma1, Fbln1, Ehd4, Sephs1, Extl2, Smpx, AW551984, Rmdn3, Tpp1, Rer1, Mims1, Rab1b, Spag7, Ykt6, Afg3l2, Rabggtb, Gstk1, Rbmxl2, Shmt2, Aamdc, F2, Txnrd1, Dcn, Fgg, Cdh2,
Psmb3, Farsb, Arf4, Plin4, Apoa2, Pdk3, Rictor, Sh3bgrl, Cpq, Rdh13, Actr10, Coro1c, Grpel1, Spock1, Lrg1, Rbm39, Timm8b, Pdcd6ip, Igfbp4, Gc, Mgst3, Atp6v1g2, Paics, Ahsp, Gstt1,
Nbl1, Trir, Ubxn1, Abhd16a, Serpina6, Kng2, Ppp1r1a, Cpn2, Dbn1, Itih3, Kctd8, Ubap2l, S100a6, Gng11, Omg, Ehd3, Ecm1, Aldh18a1, Flot2, Tsfm, Add2, Psmd12, Rab13, Cdipt, Plcb1,
Ap3b2, Asah1, Sorl1, Ube2l6, Cfi, Igfbp2, Gsn, Egfr, Nid1, Nadk2, Cul1, Coch, Scfd1, Prpf40a, Hspb6, Adam11, Ppp1r1b, Srsf10, Capg, Nol3, Ssr4, Lbp, Cp, Col1a2, Serping1,
Chordc1, Timm9, Prxl2b, Igfbp7, Slc17a6, Serpinf2, Lgals3bp, Serpind1, Rbmx, Sart3, Rbx1, Tpm2, Prss3l, Rheb, Rab8a, Tcn2, Sgtb, Cfd, Hpx, Map6d1, Fxyd2, Scamp5, Renbp, Opalin, Il1rap,
Uso1, Smc1a, Trap1, Ppargc1a, Septin6, Tmod2, Pithd1, Cpxm2, Rarres2, Tsnax, Tnfrsf21, Hgfac, Clic1, Bri3bp, Rab8b, Ppil1, Abhd14b, Dnpep, Nme3, Ubqln1, Nbea, Prkar2a, Fth1, Cntn2, Pltp,
Islr, Itih2, Dnajb11, Tspyl4, Mpi, Rtn3, Cox20, Eif3i, Sh3bgrl3, Slc25a13, Cenph, Hspg2, Pf4, Prelp, Apoa4, Cds2, Hmgn3, Vma22, Ptpn23, Ighg1, Ggh, Edf1, Gda, Ptprn2, Akap12,
Rala
